Organism: Homo sapiens
Source: Enrichr library LINCS L1000 Chem Pert
Set type: genes differentially expressed after treatment with a drug or compound
Resource: https://clue.io/

Up-regulated or higher (93):
- ACOX1 (acyl-CoA oxidase 1)
- ACSL5 (acyl-CoA synthetase long chain family member 5)
- ADAR (adenosine deaminase RNA specific)
- ADCY2 (adenylate cyclase 2)
- ADGRG1 (adhesion G protein-coupled receptor G1)
- ADH5 (alcohol dehydrogenase 5 (class III), chi polypeptide)
- ADSS2 (adenylosuccinate synthase 2)
- AGRN (agrin)
- ALDH18A1 (aldehyde dehydrogenase 18 family member A1)
- ALDH3A2 (aldehyde dehydrogenase 3 family member A2)
- ALDOB (aldolase, fructose-bisphosphate B)
- ALOX5AP (arachidonate 5-lipoxygenase activating protein)
- ANKRD34C (ankyrin repeat domain 34C)
- APOE (apolipoprotein E)
- ARID4B (AT-rich interaction domain 4B)
- ASCL1 (achaete-scute family bHLH transcription factor 1)
- AURKA (aurora kinase A)
- AZGP1 (alpha-2-glycoprotein 1, zinc-binding)
- CALCRL (calcitonin receptor like receptor)
- CANX (calnexin)
- CAPNS1 (calpain small subunit 1)
- CAPRIN1 (cell cycle associated protein 1)
- CARMIL1 (capping protein regulator and myosin 1 linker 1)
- CCDC144A (coiled-coil domain containing 144A)
- CCL17 (C-C motif chemokine ligand 17)
- CCL8 (C-C motif chemokine ligand 8)
- CD164 (CD164 molecule)
- CD68 (CD68 molecule)
- CEP85 (centrosomal protein 85)
- CHRNA2 (cholinergic receptor nicotinic alpha 2 subunit)
- CLCA2 (chloride channel accessory 2)
- CMAS (cytidine monophosphate N-acetylneuraminic acid synthetase)
- CNDP2 (carnosine dipeptidase 2)
- COCH (cochlin)
- CPNE3 (copine 3)
- CPSF7 (cleavage and polyadenylation specific factor 7)
- DDX27 (DEAD-box helicase 27)
- DENR (density regulated re-initiation and release factor)
- DKFZP434A062 (uncharacterized LOC26102)
- DLEC1 (DLEC1 cilia and flagella associated protein)
- DPT (dermatopontin)
- EPHX2 (epoxide hydrolase 2)
- ERAP1 (endoplasmic reticulum aminopeptidase 1)
- FERMT2 (FERM domain containing kindlin 2)
- FGF14 (fibroblast growth factor 14)
- FLJ42627 (uncharacterized LOC645644)
- FSHB (follicle stimulating hormone subunit beta)
- FUBP1 (far upstream element binding protein 1)
- GAPDH (glyceraldehyde-3-phosphate dehydrogenase)
- GAR1 (GAR1 ribonucleoprotein)
- GLP2R (glucagon like peptide 2 receptor)
- GLRX (glutaredoxin)
- GTPBP8 (GTP binding protein 8)
- GYS1 (glycogen synthase 1)
- HMBS (hydroxymethylbilane synthase)
- HOXB9 (homeobox B9)
- HSD17B11 (hydroxysteroid 17-beta dehydrogenase 11)
- IDUA (alpha-L-iduronidase)
- IGHM (immunoglobulin heavy constant mu)
- INF2 (inverted formin 2)
- ING1 (inhibitor of growth family member 1)
- IRF5 (interferon regulatory factor 5)
- ITGA4 (integrin subunit alpha 4)
- KATNA1 (katanin catalytic subunit A1)
- KCNA2 (potassium voltage-gated channel subfamily A member 2)
- KHDRBS1 (KH RNA binding domain containing, signal transduction associated 1)
- KLHDC8A (kelch domain containing 8A)
- LOC100505650
- LRPAP1 (LDL receptor related protein associated protein 1)
- MISP (mitotic spindle positioning)
- MLN (motilin)
- MSX1 (msh homeobox 1)
- MVP (major vault protein)
- NPHP4 (nephrocystin 4)
- NR3C1 (nuclear receptor subfamily 3 group C member 1)
- NSMAF (neutral sphingomyelinase activation associated factor)
- NUS1P3 (NUS1 pseudogene 3)
- P2RY2 (purinergic receptor P2Y2)
- PGM5 (phosphoglucomutase 5)
- PLS1 (plastin 1)
- PRKCI (protein kinase C iota)
- PTK2B (protein tyrosine kinase 2 beta)
- PVR (PVR cell adhesion molecule)
- RAB3GAP1 (RAB3 GTPase activating protein catalytic subunit 1)
- RBM6 (RNA binding motif protein 6)
- RECK (reversion inducing cysteine rich protein with kazal motifs)
- RELB (RELB proto-oncogene, NF-kB subunit)
- SYNE2 (spectrin repeat containing nuclear envelope protein 2)
- TSR3 (TSR3 ribosome maturation factor)
- XPNPEP2 (X-prolyl aminopeptidase 2)
- XPO6 (exportin 6)
- YRDC (yrdC N6-threonylcarbamoyltransferase domain containing)
- ZNF329 (zinc finger protein 329)

Down-regulated or lower (73):
- ABHD2 (abhydrolase domain containing 2, acylglycerol lipase)
- AKR1B1 (aldo-keto reductase family 1 member B)
- APOBR (apolipoprotein B receptor)
- ASAP2 (ArfGAP with SH3 domain, ankyrin repeat and PH domain 2)
- ASGR2 (asialoglycoprotein receptor 2)
- AVEN (apoptosis and caspase activation inhibitor)
- CASC3 (CASC3 exon junction complex subunit)
- CASP6 (caspase 6)
- CDC14A (cell division cycle 14A)
- CDC40 (cell division cycle 40)
- CDK10 (cyclin dependent kinase 10)
- ECEL1 (endothelin converting enzyme like 1)
- EIF4E2 (eukaryotic translation initiation factor 4E family member 2)
- ENDOU (endonuclease, poly(U) specific)
- ERC2 (ELKS/RAB6-interacting/CAST family member 2)
- GPX3 (glutathione peroxidase 3)
- MBNL1 (muscleblind like splicing regulator 1)
- NOSIP (nitric oxide synthase interacting protein)
- NPAT (nuclear protein, coactivator of histone transcription)
- NRBP1 (nuclear receptor binding protein 1)
- PDE4DIP (phosphodiesterase 4D interacting protein)
- PLP1 (proteolipid protein 1)
- PLS3 (plastin 3)
- PLSCR2 (phospholipid scramblase 2)
- PLSCR4 (phospholipid scramblase 4)
- PLXDC1 (plexin domain containing 1)
- PLXNA1 (plexin A1)
- PLXNB1 (plexin B1)
- PODXL (podocalyxin like)
- POLR1HASP (POLR1H antisense, pseudogene)
- POLR3F (RNA polymerase III subunit F)
- POP5 (POP5 ribonuclease P/MRP subunit)
- RAB11FIP2 (RAB11 family interacting protein 2)
- RFPL2 (ret finger protein like 2)
- RFX1 (regulatory factor X1)
- RFX5 (regulatory factor X5)
- RNASEH2A (ribonuclease H2 subunit A)
- RPL18 (ribosomal protein L18)
- RPL31 (ribosomal protein L31)
- RRP1B (ribosomal RNA processing 1B)
- SERPINB13 (serpin family B member 13)
- SLC22A1 (solute carrier family 22 member 1)
- SLC29A1 (solute carrier family 29 member 1 (Augustine blood group))
- SLC30A10 (solute carrier family 30 member 10)
- SLC38A6 (solute carrier family 38 member 6)
- SLC38A7 (solute carrier family 38 member 7)
- SOD2 (superoxide dismutase 2)
- SPINK2 (serine peptidase inhibitor Kazal type 2)
- SPPL2B (signal peptide peptidase like 2B)
- SQLE (squalene epoxidase)
- SRC (SRC proto-oncogene, non-receptor tyrosine kinase)
- SRGN (serglycin)
- SRPK3 (SRSF protein kinase 3)
- SSTR3 (somatostatin receptor 3)
- TRAPPC3 (trafficking protein particle complex subunit 3)
- ZNF783 (zinc finger protein 783)
- ZNF787 (zinc finger protein 787)
- ZNF79 (zinc finger protein 79)
- ZNF839 (zinc finger protein 839)
- ZNF84 (zinc finger protein 84)
- ZNF93 (zinc finger protein 93)
- ZNHIT1 (zinc finger HIT-type containing 1)
- ZNHIT2 (zinc finger HIT-type containing 2)
- ZNHIT3 (zinc finger HIT-type containing 3)
- ZNHIT6 (zinc finger HIT-type containing 6)
- ZNRF4 (zinc and ring finger 4)
- ZP2 (zona pellucida glycoprotein 2)
- ZPBP (zona pellucida binding protein)
- ZRSR2 (zinc finger CCCH-type, RNA binding motif and serine/arginine rich 2)
- ZSCAN12 (zinc finger and SCAN domain containing 12)
- ZSCAN16 (zinc finger and SCAN domain containing 16)
- ZYX (zyxin)
- ZZEF1 (zinc finger ZZ-type and EF-hand domain containing 1)

Gene set: CPC019 MCF7 6H-BRD-K86027709-10.0
